Gene list: CPC014 PC3 6H-stk397047-10.0
Species: Homo sapiens
Database: Enrichr library LINCS L1000 Chem Pert
Set type: genes differentially expressed after treatment with a drug or compound
Resource: https://clue.io/

Up-regulated or higher (98):
AASS, ABR, ADAM11, ADGRG1, ADH5, AKR1B1, AKR1C3, AP2S1, APOE, APOOL, ARID5B, ARL8B, ARMC1, ASAP2, ATP11A, ATP5F1D, ATXN10, ATXN2L, BRD3OS, C11orf71, CACNG4, CACNG5, CALU, CAPN9, CCDC59,
CCND2, CDC40, CEP72, CEP76, COPZ2, CPD, CYP51A1, DCAF11, DDX28, DECR2, DNMT1, DTNA, DTX2, FAIM, FBXL12, FGFR4, FLJ42627, FNDC4, FOXC2, GYS1, HAVCR1, HNF4G, HOMER2, IFNW1, ITGA4,
ITGB3BP, ITPR1, IVD, JPT2, JUN, KCNMA1, KRT5, LAMP2, LAP3, MAP2K5, MAP7D1, MAPKBP1, MARS1, MCTP1, MLX, MOCS2, NABP1, NOX4, NPHP4, NR2E3, NRXN2, PCLAF, PGAM1, PLCE1, PLEKHH3,
PRCP, PTK2B, PVR, RAB3GAP1, SFRP1, SIRT3, TAF1A, TAF4, TBC1D1, TM4SF1, TM9SF1, TMEM97, TMPRSS3, TSKU, UBE2C, UBQLN2, UCP3, WASHC3, WASHC4, YME1L1, ZC3H7B, ZNF329, ZNF407

Down-regulated or lower (60):
- DUSP1 (dual specificity phosphatase 1)
- CCDC92 (coiled-coil domain containing 92)
- GAR1 (GAR1 ribonucleoprotein)
- SLITRK2 (SLIT and NTRK like family member 2)
- CD33 (CD33 molecule)
- ZSCAN18 (zinc finger and SCAN domain containing 18)
- ZSCAN2 (zinc finger and SCAN domain containing 2)
- DGKZ (diacylglycerol kinase zeta)
- FICD (FIC domain protein adenylyltransferase)
- ELK4 (ETS transcription factor ELK4)
- CAPNS1 (calpain small subunit 1)
- DSP (desmoplakin)
- BLOC1S1 (biogenesis of lysosomal organelles complex 1 subunit 1)
- BLNK (B cell linker)
- ATP6V0A2 (ATPase H+ transporting V0 subunit a2)
- HSPA13 (heat shock protein family A (Hsp70) member 13)
- CD7 (CD7 molecule)
- COX7A2 (cytochrome c oxidase subunit 7A2)
- STAT5B (signal transducer and activator of transcription 5B)
- CREBZF (CREB/ATF bZIP transcription factor)
- CACNB1 (calcium voltage-gated channel auxiliary subunit beta 1)
- CHKA (choline kinase alpha)
- ACRV1 (acrosomal vesicle protein 1)
- CNTNAP1 (contactin associated protein 1)
- EID1 (EP300 interacting inhibitor of differentiation 1)
- RUVBL1 (RuvB like AAA ATPase 1)
- ERG (ETS transcription factor ERG)
- EIF5B (eukaryotic translation initiation factor 5B)
- LINC00574 (long independently transcribed non-coding RNA 574)
- KCNK7 (potassium two pore domain channel subfamily K member 7)
- CCDC85B (coiled-coil domain containing 85B)
- HADHB (hydroxyacyl-CoA dehydrogenase trifunctional multienzyme complex subunit beta)
- GRIN1 (glutamate ionotropic receptor NMDA type subunit 1)
- ATXN7L1 (ataxin 7 like 1)
- HFE (homeostatic iron regulator)
- MAPKAPK2 (MAPK activated protein kinase 2)
- AKR1C1 (aldo-keto reductase family 1 member C1)
- MELK (maternal embryonic leucine zipper kinase)
- BRCA2 (BRCA2 DNA repair associated)
- BEND5 (BEN domain containing 5)
- EPB41L1 (erythrocyte membrane protein band 4.1 like 1)
- IGFBP2 (insulin like growth factor binding protein 2)
- CASP10 (caspase 10)
- COX7B (cytochrome c oxidase subunit 7B)
- CENPM (centromere protein M)
- PPIG (peptidylprolyl isomerase G)
- BBS4 (Bardet-Biedl syndrome 4)
- ADRB3 (adrenoceptor beta 3)
- CFLAR (CASP8 and FADD like apoptosis regulator)
- CHD3 (chromodomain helicase DNA binding protein 3)
- DCAF16 (DDB1 and CUL4 associated factor 16)
- HCK (HCK proto-oncogene, Src family tyrosine kinase)
- GAP43 (growth associated protein 43)
- NMT1 (N-myristoyltransferase 1)
- CAPRIN1 (cell cycle associated protein 1)
- BABAM2 (BRISC and BRCA1 A complex member 2)
- INTS3 (integrator complex subunit 3)
- HESX1 (HESX homeobox 1)
- ACAA1 (acetyl-CoA acyltransferase 1)
- DAXX (death domain associated protein)
